Organism: Homo sapiens
Source: Enrichr library LINCS L1000 Chem Pert
Set type: genes differentially expressed after treatment with a drug or compound
Resource: https://clue.io/

Up-regulated or higher (33):
- AASS (aminoadipate-semialdehyde synthase)
- ABCC6 (ATP binding cassette subfamily C member 6)
- ABCC8 (ATP binding cassette subfamily C member 8)
- ALDOB (aldolase, fructose-bisphosphate B)
- APBA1 (amyloid beta precursor protein binding family A member 1)
- BLMH (bleomycin hydrolase)
- CARD10 (caspase recruitment domain family member 10)
- CBLL1 (Cbl proto-oncogene like 1)
- CCKBR (cholecystokinin B receptor)
- CGRRF1 (cell growth regulator with ring finger domain 1)
- CHN2 (chimerin 2)
- CHRNA2 (cholinergic receptor nicotinic alpha 2 subunit)
- CRB1 (crumbs cell polarity complex component 1)
- CYP51A1 (cytochrome P450 family 51 subfamily A member 1)
- DNAJC7 (DnaJ heat shock protein family (Hsp40) member C7)
- DSP (desmoplakin)
- ELK4 (ETS transcription factor ELK4)
- ETHE1 (ETHE1 persulfide dioxygenase)
- F7 (coagulation factor VII)
- HRH4 (histamine receptor H4)
- HSPA13 (heat shock protein family A (Hsp70) member 13)
- IDH2 (isocitrate dehydrogenase (NADP(+)) 2)
- IFT122 (intraflagellar transport 122)
- KNG1 (kininogen 1)
- MAVS (mitochondrial antiviral signaling protein)
- MYCBP2 (MYC binding protein 2)
- OR2W1 (olfactory receptor family 2 subfamily W member 1)
- PDGFRA (platelet derived growth factor receptor alpha)
- PDS5A (PDS5 cohesin associated factor A)
- PLEKHM1 (pleckstrin homology and RUN domain containing M1)
- PPIB (peptidylprolyl isomerase B)
- PTK2B (protein tyrosine kinase 2 beta)
- WDR83OS (WD repeat domain 83 opposite strand)

Down-regulated or lower (39):
ABHD2 ALG8 AOX1 AP3S2 BAX BSPRY C6 CACNB1 CALHM2 CAPN10 CAPN9 CASP1 CBFA2T2 CCL18 CIB2 CLIP1 DOCK2 DSG2 FUBP1 GAPDH GCAT GGCX GH1 GUF1 ICOS
NAV2 NAXD NR2E3 NRIP3 OR10J1 PPP2R5D PROM1 PVR TM4SF1 TMEM109 YME1L1 ZNF821 ZNF83 ZNF862

Gene set: CPC008 A375 6H-ncgc00180992-01-10.0
